Organism: Homo sapiens
Source: Enrichr library LINCS L1000 Chem Pert
Set type: genes differentially expressed after treatment with a drug or compound
Resource: https://clue.io/

Up-regulated or higher (84):
ABI2, ACTB, ADCY9, AK2, AKR1C1, ALDH1A3, ALMS1, AMACR, APEH, ARHGAP1, ATG3, ATP6V0A1, ATP8A1, B9D2, BCLAF1, BET1, BTF3P11, CCDC144A, CCNA2, CDK6, CEP63, CHGA, CIB2, CLN5, CLTB,
COX7A2, COX7B, CRYGA, CRYGB, CRYGC, CUL4B, DICER1, DOCK6, EFCAB11, EPAS1, ESR1, ETV2, F10, FBXO24, FPGS, GABBR2, GJB3, HFE, HMBS, HNF4A, HNRNPA3, HSD17B10, IL27RA, INPP5B, IPPK,
ISG20L2, ITGA8, ITGB5, JUN, KCNA10, KCNA2, KLF3-AS1, LILRB3, MFNG, MYC, NOS2, NPTN, NPTX1, PLS1, PPP2R3C, PPP2R5A, PRAMEF11, PRAMEF12, PRKCI, PRL, PRPF18, PTMA, PTPN22, RAD50, RRP12,
ST8SIA3, TAF1A, TCF12, TGM3, THAP12, XK, ZNF821, ZNF83, ZNF862

Down-regulated or lower (112):
AASS, ABCA5, ACAA1, ACBD3, ACKR2, ACTL7A, ADCY2, ANK1, ANKRA2, APBA1, APOL1, ARHGAP25, ARHGAP28, ARHGAP35, ARHGDIA, ARID5B, ARIH2, ARRB2, ASCC3, ASPH, ATF1, ATP6V1C1, B4GALT7, BATF, BCR,
BIRC3, BRAP, BRD4, BZW1, C1orf35, CA12, CACNA1A, CACNA1I, CACYBP, CALCRL, CASP3, CBX3, CCR2, CCR9, CEACAM5, CENPC, CENPS, CEP85, CHD7, CHIC2, CHRNA5, CHRNG, COA3, COL9A2, CORO1A,
CTF1, CUL9, CYP3A7, DICER1, DIP2C, DNAAF2, DSG2, DUSP3, EDNRB, EED, EIF1AX, ELF5, ELOVL5, EML3, ERGIC3, ETF1, FAM149B1, FKBP4, FOXG1, FRZB, GNA11, GNPDA1, GPD2, HDC, HDGFL3,
HFE, HOMER2, HSPH1, IDH3A, IGFBP1, IGHM, ITGB3BP, JADE2, KCNA6, KIF14, KXD1, LOC644450, LRRC14, MVB12B, NALF2, NOSIP, NOTCH1, P2RY14, PLSCR3, PNMA2, PSPH, RAB11FIP2, RBCK1, RFC2, RGS10,
RUVBL1, SH3BP5, SLC19A4P, SMNDC1, SORBS3, SQOR, STAT5B, TCERG1, TCF3, TFAP2A, XPNPEP2, ZNF586

Gene list: CPC006 MDST8 6H-quinacrine dihydrochloride dihydrate-10.0
